CPC019 VCAP 6H-BRD-A94377914-10.0
Homo sapiens, Enrichr library LINCS L1000 Chem Pert

Set type: genes differentially expressed after treatment with a drug or compound
Resource: https://clue.io/

Up-regulated or higher (135):
- C11orf71 (chromosome 11 open reading frame 71)
- CALCRL (calcitonin receptor like receptor)
- ARL4C (ARF like GTPase 4C)
- CCDC144A (coiled-coil domain containing 144A)
- ADAMTS7 (ADAM metallopeptidase with thrombospondin type 1 motif 7)
- DPT (dermatopontin)
- ACOT11 (acyl-CoA thioesterase 11)
- GTF2E2 (general transcription factor IIE subunit 2)
- DAG1 (dystroglycan 1)
- COPS7B (COP9 signalosome subunit 7B)
- ARHGAP35 (Rho GTPase activating protein 35)
- ARID1A (AT-rich interaction domain 1A)
- CD1B (CD1b molecule)
- ARNT (aryl hydrocarbon receptor nuclear translocator)
- PPIG (peptidylprolyl isomerase G)
- FOXN3 (forkhead box N3)
- C6orf47 (chromosome 6 open reading frame 47)
- APLNR (apelin receptor)
- ABCC8 (ATP binding cassette subfamily C member 8)
- CCR9 (C-C motif chemokine receptor 9)
- LAP3 (leucine aminopeptidase 3)
- EN1 (engrailed homeobox 1)
- CCNA1 (cyclin A1)
- ISOC1 (isochorismatase domain containing 1)
- FAM117A (family with sequence similarity 117 member A)
- BMP15 (bone morphogenetic protein 15)
- CHRDL1 (chordin like 1)
- DENND4B (DENN domain containing 4B)
- DNAH6 (dynein axonemal heavy chain 6)
- CDO1 (cysteine dioxygenase type 1)
- GOLGA1 (golgin A1)
- DYNC1LI1 (dynein cytoplasmic 1 light intermediate chain 1)
- MAGEB2 (MAGE family member B2)
- DNAH3 (dynein axonemal heavy chain 3)
- NFIB (nuclear factor I B)
- ARHGAP33 (Rho GTPase activating protein 33)
- JTB (jumping translocation breakpoint)
- FBXL6 (F-box and leucine rich repeat protein 6)
- DHRS12 (dehydrogenase/reductase 12)
- OTUB1 (OTU deubiquitinase, ubiquitin aldehyde binding 1)
- RAB3GAP2 (RAB3 GTPase activating non-catalytic protein subunit 2)
- C1QA (complement C1q A chain)
- ENPP1 (ectonucleotide pyrophosphatase/phosphodiesterase 1)
- GHR (growth hormone receptor)
- CHMP6 (charged multivesicular body protein 6)
- ZNF91 (zinc finger protein 91)
- COL1A1 (collagen type I alpha 1 chain)
- PTPRF (protein tyrosine phosphatase receptor type F)
- C6orf120 (chromosome 6 open reading frame 120)
- DCLK1 (doublecortin like kinase 1)
- IGFBP1 (insulin like growth factor binding protein 1)
- NUBP2 (NUBP iron-sulfur cluster assembly factor 2, cytosolic)
- CORO1A (coronin 1A)
- HLA-DRA (major histocompatibility complex, class II, DR alpha)
- CA12 (carbonic anhydrase 12)
- MTERF3 (mitochondrial transcription termination factor 3)
- FIS1 (fission, mitochondrial 1)
- CASQ2 (calsequestrin 2)
- KIR3DL1 (killer cell immunoglobulin like receptor, three Ig domains and long cytoplasmic tail 1)
- COL18A1 (collagen type XVIII alpha 1 chain)
- GADD45A (growth arrest and DNA damage inducible alpha)
- DCHS2 (dachsous cadherin-related 2)
- CD69 (CD69 molecule)
- ANKRA2 (ankyrin repeat family A member 2)
- CBFA2T2 (CBFA2/RUNX1 partner transcriptional co-repressor 2)
- LAMA3 (laminin subunit alpha 3)
- CCT8 (chaperonin containing TCP1 subunit 8)
- AMDHD2 (amidohydrolase domain containing 2)
- ANGPTL2 (angiopoietin like 2)
- ALAS1 (5'-aminolevulinate synthase 1)
- GNAI3 (G protein subunit alpha i3)
- PPIL2 (peptidylprolyl isomerase like 2)
- GINS2 (GINS complex subunit 2)
- MELK (maternal embryonic leucine zipper kinase)
- SLC17A7 (solute carrier family 17 member 7)
- FLAD1 (flavin adenine dinucleotide synthetase 1)
- AMT (aminomethyltransferase)
- AP1G2 (adaptor related protein complex 1 subunit gamma 2)
- C1QB (complement C1q B chain)
- ASPH (aspartate beta-hydroxylase)
- TMEM97 (transmembrane protein 97)
- ARHGAP28 (Rho GTPase activating protein 28)
- DUSP1 (dual specificity phosphatase 1)
- CAMSAP1 (calmodulin regulated spectrin associated protein 1)
- ANK1 (ankyrin 1)
- APOE (apolipoprotein E)
- BASP1 (brain abundant membrane attached signal protein 1)
- PTPRC (protein tyrosine phosphatase receptor type C)
- NRG1 (neuregulin 1)
- BABAM2 (BRISC and BRCA1 A complex member 2)
- AURKA (aurora kinase A)
- DYNLL1 (dynein light chain LC8-type 1)
- ZNF586 (zinc finger protein 586)
- GNAQ (G protein subunit alpha q)
- LILRA6 (leukocyte immunoglobulin like receptor A6)
- EPS8L1 (EPS8 signaling adaptor L1)
- GAPVD1 (GTPase activating protein and VPS9 domains 1)
- CDC14B (cell division cycle 14B)
- APBB2 (amyloid beta precursor protein binding family B member 2)
- DMTN (dematin actin binding protein)
- FAM182B (family with sequence similarity 182 member B)
- ZNF451 (zinc finger protein 451)
- ASIC2 (acid sensing ion channel subunit 2)
- MAPKAPK5 (MAPK activated protein kinase 5)
- DNASE1L3 (deoxyribonuclease 1L3)
- NOTCH1 (notch receptor 1)
- IL6ST (interleukin 6 cytokine family signal transducer)
- CYP4F2 (cytochrome P450 family 4 subfamily F member 2)
- BAX (BCL2 associated X, apoptosis regulator)
- PLS1 (plastin 1)
- PRCP (prolylcarboxypeptidase)
- TERF2IP (TERF2 interacting protein)
- COPS8 (COP9 signalosome subunit 8)
- DDX52 (DExD-box helicase 52)
- CPNE6 (copine 6)
- CCDC59 (coiled-coil domain containing 59)
- EPB41L1 (erythrocyte membrane protein band 4.1 like 1)
- ADH5 (alcohol dehydrogenase 5 (class III), chi polypeptide)
- ACKR4 (atypical chemokine receptor 4)
- GP2 (glycoprotein 2)
- GSTZ1 (glutathione S-transferase zeta 1)
- MAP3K4 (mitogen-activated protein kinase kinase kinase 4)
- CEP72 (centrosomal protein 72)
- CD2BP2 (CD2 cytoplasmic tail binding protein 2)
- IKBKE (inhibitor of nuclear factor kappa B kinase subunit epsilon)
- ACRV1 (acrosomal vesicle protein 1)
- SPAG7 (sperm associated antigen 7)
- CALU (calumenin)
- STUM (stum, mechanosensory transduction mediator homolog)
- ETAA1 (ETAA1 activator of ATR kinase)
- ACSF2 (acyl-CoA synthetase family member 2)
- STK10 (serine/threonine kinase 10)
- RIPOR1 (RHO family interacting cell polarization regulator 1)
- CAMK2B (calcium/calmodulin dependent protein kinase II beta)
- HSPH1 (heat shock protein family H (Hsp110) member 1)

Down-regulated or lower (121):
ABHD4 ABL2 ACSBG1 ACSL5 ACTL8 ACTR2 ACTR5 ACVR1 ADD3 ADRA1A AGER AKAP13 AKT1 ANK2 ARAP2 ARHGAP25 ARHGAP32 ARHGEF7 ARID5B ASGR1 AURKA B3GALT1 BAZ2A BBIP1 BGN
BPHL C2CD2 CA3 CALY CASP3 CCNC CDKN1C CDV3 CHD3 CHML COA1 COL5A1 COLGALT2 CROCC CSPG5 CYP1A1 CYP2A7P1 DAXX DDX31 DEGS1 DFFA DMAC2L DNAJC4 ECT2 EED
EPB41L2 FBLN2 FBXO11 FGF2 FHL2 GK GLRX3 GNL3L GPATCH3 GPR161 GPR65 HDLBP HILPDA HNRNPH3 HRH3 HSPG2 HUNK HUS1 IGF2R IGFALS IL16 IL17RC IL21R INVS IQGAP1
IRF5 ITSN1 JMJD6 JPT2 KDELR2 KLF9 KLHL27 KNL1 LILRB3 LINC01565 LPGAT1 LYRM1 METRN MLN MYBL2 MYL9 NAV2 NOC2L NOS2 NOSIP NRIP3 NUP133 NUS1P3 NUSAP1 OPLAH
OXCT1 PDE4DIP PKLR PMS2P5 PODNL1 PRR15L PSME4 PTPRK RECK RFX5 SHB SLF2 SMNDC1 SPTAN1 STAT5B TRAPPC6A TUBB6 UBE2L6 VPS72 YRDC ZNF768
